MRPL22
Homo sapiens, Harmonizome dataset CM4AI KOLF21J CRISPRi Gene Perturbation Atlas

mitochondrial ribosomal protein L22. Mammalian mitochondrial ribosomal proteins are encoded by nuclear genes and help in protein synthesis within the mitochondrion. Mitochondrial ribosomes (mitoribosomes) consist of a small 28S subunit and a large 39S subunit. They have an estimated 75% protein to rRNA composition compared to prokaryotic ribosomes, where this ratio is reversed. Another difference between mammalian mitoribosomes and prokaryotic ribosomes is that the latter contain a 5S rRNA. Among different species, the proteins comprising the mitoribosome differ greatly in sequence, and sometimes in biochemical properties, which prevents easy recognition by sequence homology. This gene encodes a 39S subunit protein that belongs to the L22 ribosomal protein family. A pseudogene corresponding to this gene is found on chromosome 4q. Two transcript variants encoding different isoforms have been found for this gene. [provided by RefSeq, Jul 2008] (NCBI Entrez Gene Database, 29093)

Set type: gene perturbation
Association: gene-gene perturbation associations by differential expression of gene A following perturbation of gene B
Measurement: gene expression by RNA-seq

Increased expression (281):
SPOCK2 LRRC56 FOXR1 NPSR1 SULT1A2 MSC LRG1 NFAM1 SPOCD1 TUBB8 FLI1 ADAD1 MYOM2 GJB1 SH2D6 MS4A4A SDR9C7 HEATR9 BTN1A1 CABP4 TRIM15 ADRB2 GFRA3 BICC1 SIRPB1
BLK CYP4A11 SLC23A1 ARSA CPLX1 CPLX3 OVCH1 FAM181B ITIH2 PRR22 NMUR1 TDO2 FAM9C NPB CNDP1 CNTN2 VCX ADH4 SLC5A11 CA9 SLC2A13 F7 GNAT2 WNT3A KHDC3L
TMEM121 PTK6 OXT MMP20 MDH1B FGF8 LIPT2-AS1 GSG1L C1QTNF9B NBPF10 RAB36 MYL10 SPATA22 MAGIX KCND3 POU2F3 WDR93 PRG4 MOV10L1 FIMP1 POM121L2 LINC02560 SMIM35 UBE2L5 CHCT1
CATSPERZ AJM1 CBLIF PLAAT4 GPAT3 GBP6 SCEL ZG16 TMEM119 COX8C CCR6 AMBN IRF8 TUBA3D PCDHB11 ARL5C ATP13A5 DDX43 KLHL35 GJA4 GPR75 TMPRSS11F ULBP3 ULBP1 OR10AG1
C9 GTSF1 PLB1 CNTFR ARMS2 SPDYC CFAP45 MC1R DMBX1 TACSTD2 CACNA1S INHBC LCN1 GP1BA APOM APOH EPHA5 DCAF12L2 TPPP3 NT5DC4 ZNF750 MOS IL12A PRSS50 PRSS53
MORN5 ACSM5 MAGED4B PRTN3 AZIN2 NACA2 SLCO2B1 UTS2B TBC1D10C TMEM204 SPINK9 PTGIR CD52 C6orf163 APOC2 CLEC4D MRAP CGB7 ENTPD3 HSD17B13 EBLN1 ZSCAN4 TMEM132E LY6K ZFP92
GPER1 OGFOD2 TYR AGBL4 PCDH20 ERVV-2 TMPRSS13 TGM6 ZPLD1 PPP1R3C ANXA9 POU5F2 MMP12 GPRC5A NKPD1 NEUROD4 MNX1 ADAM18 GOLGA8K CYP7B1 ADGRD2 NAT16 MOG CHAD DCX
ZBED6 GALNT15 PLCD4 OR5B2 RTN4RL1 LCP2 SLC34A2 PGR MTF1 NHSL2 CSGALNACT1 CNBD2 MROH7 CDKN2D COG2 UGT3A2 SEC62 PPM1M NDUFB11 KCNT2 TENM1 ALX1 LRRC19 FTL CHCHD10
DNAJC16 RHOH DLGAP2 MTMR6 SWAP70 H4C5 MRPL11 CDH7 ERICH2 PTPRU RPS29 RPL37A ZNF776 NINJ2 PSORS1C2 MLYCD CHMP5 SLC2A5 EXOSC10 TRAPPC10 DSCAM B3GALT4 PIWIL2 DPF3 ALG1L2
PPEF1 CLEC4A PEX11A HYAL3 CHAC1 TRIM46 RPL13A NOL9 UBFD1 PGP CDK17 SRRD RAP1A TK2 RFESD SLC25A6 MARS1 RPL28 THOC2 EML5 C17orf100 SATL1 ZNF786 CYP2S1 HDDC2
ATL1 CYP27C1 TUBG1 ZNF689 NR3C2 SIGMAR1 ABCA7 EIF2AK4 GAL SETDB2 RAD21 NQO2 MRPL43 COX20 GCAT MAD1L1 TMEM165 DYRK1A SPDYA RPS4X MAGI1 ACTL6A FBXW8 RPL22 PPIG
VGLL3 CMTM4 PRUNE2 SSX2IP HINT2 GALE

Decreased expression (143):
- NANOGP8 (Nanog homeobox retrogene P8)
- CMTM1 (CKLF like MARVEL transmembrane domain containing 1)
- FBXL16 (F-box and leucine rich repeat protein 16)
- MAGEE1 (MAGE family member E1)
- MNT (MAX network transcriptional repressor)
- FLVCR2 (FLVCR choline and putative heme transporter 2)
- ACRV1 (acrosomal vesicle protein 1)
- PNPLA3 (patatin like domain 3, 1-acylglycerol-3-phosphate O-acyltransferase)
- PLAT (plasminogen activator, tissue type)
- CRYAB (crystallin alpha B)
- TMPRSS11E (transmembrane serine protease 11E)
- PGLYRP1 (peptidoglycan recognition protein 1)
- ALDH1L1 (aldehyde dehydrogenase 1 family member L1)
- IFIH1 (interferon induced with helicase C domain 1)
- TNFSF4 (TNF superfamily member 4)
- CFAP54 (cilia and flagella associated protein 54)
- LHX1 (LIM homeobox 1)
- MAFF (MAF bZIP transcription factor F)
- C11orf52 (chromosome 11 open reading frame 52)
- ARMCX6 (armadillo repeat containing X-linked 6)
- ZXDB (zinc finger X-linked duplicated B)
- MRPL53 (mitochondrial ribosomal protein L53)
- SP6 (Sp6 transcription factor)
- PCDH19 (protocadherin 19)
- GOLGA6L10 (golgin A6 family like 10)
- ICAM4 (intercellular adhesion molecule 4 (Landsteiner-Wiener blood group))
- NGEF (neuronal guanine nucleotide exchange factor)
- TMOD1 (tropomodulin 1)
- HTRA3 (HtrA serine peptidase 3)
- GPRASP3 (G protein-coupled receptor associated sorting protein family member 3)
- MAP3K4-AS1 (MAP3K4 antisense RNA 1)
- KCNA3 (potassium voltage-gated channel subfamily A member 3)
- ANKRD42-DT (ANKRD42 divergent transcript)
- GCNT7 (glucosaminyl (N-acetyl) transferase family member 7)
- C4orf50 (chromosome 4 open reading frame 50)
- TK1 (thymidine kinase 1)
- AKR1E2 (aldo-keto reductase family 1 member E2)
- CHST4 (carbohydrate sulfotransferase 4)
- RHNO1 (RAD9-HUS1-RAD1 interacting nuclear orphan 1)
- ZNF136 (zinc finger protein 136)
- SYN1 (synapsin I)
- EPAS1 (endothelial PAS domain protein 1)
- CHRM2 (cholinergic receptor muscarinic 2)
- C1orf52 (chromosome 1 open reading frame 52)
- MEPCE (methylphosphate capping enzyme)
- ABCC10 (ATP binding cassette subfamily C member 10)
- PKD2L2 (polycystin 2 like 2, transient receptor potential cation channel)
- SNX22 (sorting nexin 22)
- AHNAK (AHNAK nucleoprotein)
- INTS10 (integrator complex subunit 10)
- PSTPIP2 (proline-serine-threonine phosphatase interacting protein 2)
- MARVELD3 (MARVEL domain containing 3)
- GADD45G (growth arrest and DNA damage inducible gamma)
- OPRD1 (opioid receptor delta 1)
- FBXO8 (F-box protein 8)
- ZSCAN16 (zinc finger and SCAN domain containing 16)
- TCL1B (TCL1 family AKT coactivator B)
- ZFP2 (ZFP2 zinc finger protein)
- RFX5 (regulatory factor X5)
- GRAMD1B (GRAM domain containing 1B)
- PDZD2 (PDZ domain containing 2)
- DYNLL2 (dynein light chain LC8-type 2)
- THOC3 (THO complex subunit 3)
- LTV1 (LTV1 ribosome biogenesis factor)
- CLDN18 (claudin 18)
- SLC35E4 (solute carrier family 35 member E4)
- DNAH11 (dynein axonemal heavy chain 11)
- RYR1 (ryanodine receptor 1)
- MAPK13 (mitogen-activated protein kinase 13)
- TDP1 (tyrosyl-DNA phosphodiesterase 1)
- SLC25A43 (solute carrier family 25 member 43)
- RARS1 (arginyl-tRNA synthetase 1)
- CPNE5 (copine 5)
- PITPNM1 (phosphatidylinositol transfer protein membrane associated 1)
- ABLIM2 (actin binding LIM protein family member 2)
- RBIS (ribosomal biogenesis factor)
- CHRNA3 (cholinergic receptor nicotinic alpha 3 subunit)
- CR1 (complement C3b/C4b receptor 1 (Knops blood group))
- WDR18 (WD repeat domain 18)
- MRPS35 (mitochondrial ribosomal protein S35)
- TRIM5 (tripartite motif containing 5)
- CLK4 (CDC like kinase 4)
- ISY1 (ISY1 spliceosome associated protein)
- MARCHF2 (membrane associated ring-CH-type finger 2)
- SGK3 (serum/glucocorticoid regulated kinase family member 3)
- PRKCSH (PRKCSH beta subunit of glucosidase II)
- ISM1 (isthmin 1)
- DAPK2 (death associated protein kinase 2)
- SUDS3 (SIN3A corepressor complex component SDS3)
- TRDN (triadin)
- ZNF415 (zinc finger protein 415)
- ATF5 (activating transcription factor 5)
- IKBKE (inhibitor of nuclear factor kappa B kinase subunit epsilon)
- SLC3A1 (solute carrier family 3 member 1)
- TUBB3 (tubulin beta 3 class III)
- UBA5 (ubiquitin like modifier activating enzyme 5)
- SLC25A42 (solute carrier family 25 member 42)
- PCBP4 (poly(rC) binding protein 4)
- REXO5 (RNA exonuclease 5)
- SAFB2 (scaffold attachment factor B2)
- NUTM2E (NUT family member 2E)
- PKD1L3 (polycystin 1 like 3, transient receptor potential channel interacting)
- TMEM8B (transmembrane protein 8B)
- MRPL22 (mitochondrial ribosomal protein L22)
- ASXL2 (ASXL transcriptional regulator 2)
- GMPR (guanosine monophosphate reductase)
- NALF2 (NALCN channel auxiliary factor 2)
- GPRIN2 (G protein regulated inducer of neurite outgrowth 2)
- ATF6B (activating transcription factor 6 beta)
- FZD2 (frizzled class receptor 2)
- C11orf24 (chromosome 11 open reading frame 24)
- RIGI (RNA sensor RIG-I)
- BCL3 (BCL3 transcription coactivator)
- TRMT61A (tRNA methyltransferase 61A)
- SPCS2 (signal peptidase complex subunit 2)
- PRDM15 (PR/SET domain 15)
- DNMT3B (DNA methyltransferase 3 beta)
- IDH2 (isocitrate dehydrogenase (NADP(+)) 2)
- WWOX (WW domain containing oxidoreductase)
- VASH2 (vasohibin 2)
- DMC1 (DNA meiotic recombinase 1)
- PHF2 (PHD finger protein 2)
- LTBP1 (latent transforming growth factor beta binding protein 1)
- EVI5 (ecotropic viral integration site 5)
- DENND4C (DENN domain containing 4C)
- TNPO2 (transportin 2)
- ZNF585B (zinc finger protein 585B)
- POLN (DNA polymerase nu)
- SP2 (Sp2 transcription factor)
- RPRD1B (regulation of nuclear pre-mRNA domain containing 1B)
- ADPGK (ADP dependent glucokinase)
- ACTR8 (actin related protein 8)
- WDR7 (WD repeat domain 7)
- DMRTA1 (DMRT like family A1)
- UAP1 (UDP-N-acetylglucosamine pyrophosphorylase 1)
- STK36 (serine/threonine kinase 36)
- GRB7 (growth factor receptor bound protein 7)
- TLE5 (TLE family member 5, transcriptional modulator)
- PIGBOS1 (PIGB opposite strand 1)
- SLC35C1 (solute carrier family 35 member C1)
- NCOA2 (nuclear receptor coactivator 2)
- KRABD3 (KRAB domain containing 3)
- NECTIN1 (nectin cell adhesion molecule 1)
